Organism: Homo sapiens
Source: CM4AI KOLF21J CRISPRi Gene Perturbation Atlas, Harmonizome

Up-regulated genes (257):
BTNL9, EXOC3L1, SV2B, QDPR, CYP2C19, ADRB2, ASB14, C1orf162, C9, RHOQ, SPMAP1, PTH1R, GRIN1, SIAH3, MPC2, LSMEM1, MTTP, DCAF12L1, TMEM63A, CCDC144A, NKPD1, SOX30, TSGA10, SPARCL1, HYI,
TSKS, CHRND, PHF6, AMIGO2, DACH2, AJM1, BAZ2A, VCX3B, PCDHGB2, HTR4, KCNS1, PTGER3, ERVFRD-1, NTRK2, OR56A5, TBL1XR1, ASCL3, TDO2, ZNF133, PGAM4, DMP1, C20orf144, C2orf66, AQP9, ESPNL,
RAD51AP2, CLIC6, C12orf76, CTSS, CIMAP2, UNC93B1, IRF7, AZGP1, GATA4, LOC124902436, SLX1A, PLET1, TMEM255A, SLC35F4, GLIPR1L2, PRRT1B, OLAH, OSTN, SLC52A1, C5orf46, AGBL3, ALX4, RASA4B, FSHR, POU3F2,
TPTE, MYEOV, PTH, ZPBP, MANSC4, TM7SF2, NHLH1, XCL1, MFAP5, EFCC1, TNFRSF6B, TLR7, SLC6A1, GID4, OR8D4, TTC28, MZB1, RELN, HAPLN2, GJD2, TACSTD2, ARSI, PDE6C, KIAA0825, SAA2,
ECD, SLC17A3, PKDREJ, FBXO38, FAM240A, CHD5, CD226, PPP1R18, ITPR2, SCIMP, MSX1, SH2D7, ARL5A, PCDHGB5, MYPN, CYP2E1, FZD9, ABCA2, NSG2, HBZ, MMP19, SLX1B, C11orf42, POLB, OR10AG1,
EIF3F, GATA3, MALL, PARVG, KLK14, NFE2, DFFA, CELA2B, MED6, TMC3, OR2T8, PHOX2A, IL33, ZNF492, MRPL48, C1orf185, TEKTIP1, STAC3, PNMA6F, COXFA4L2, KCNK4, SPINK9, FBXW5, C20orf203, DDX43,
CHST5, KLK6, INTS10, NLRP2, NLRP6, ZMYM4, PIH1D2, ASIC1, SRRM5, PTPN11, UBXN10, CYGB, VPS37D, CGB7, CACNA1B, TMPRSS12, ITGA11, GATC, ERICH4, NOXRED1, HGF, TMC8, TESPA1, CCDC38, MRGPRX3,
RASSF6, PLEKHA8, URAD, IFIT3, DENND5A, SPAG8, AGBL4, DNAH8, NXT2, NLRP7, GPA33, BCL2L15, IZUMO3, PCSK5, ZKSCAN5, PCCB, SPHK1, APOL1, CYP2J2, IFI16, RASGRF1, GOLGA8K, LRG1, ALG6, MAPK3,
C1orf146, AVP, ESRP1, KCTD21, SSTR1, SPAAR, TRIM7, APOBEC3H, CACNG1, TNFSF9, SLC6A18, OPRM1, SPDEF, MAGEA2, DES, BLVRA, ERICH6, RILPL2, ENTHD1, OR2AG1, CXCL1, CHTF8, SYNGR4, KYNU, RBP2,
TUBA4B, SOST, RPGR, GPR149, RNASE1, MST1, GYPE, CFAP97D2, SORD, AMER2, AMN, GPR61, CFAP74, CCDC13, BRCA2, CRYBA4, HMGCLL1, LAG3, SLC44A4, KPNB1, RNF17, MMP3, PAPOLB, LENG1, PPFIA1,
CARD18, ZNF491, VWC2L, MORC2, CCDC177, AKAIN1, TPH1

Silenced gene: REXO1
